Set: CPC017 A375 6H-piplartine-10.0
Species: Homo sapiens
Database: Enrichr library LINCS L1000 Chem Pert
Set type: genes differentially expressed after treatment with a drug or compound
Resource: https://clue.io/

Up-regulated or higher (58):
AURKA, ARL6IP1, QTGAL, TGFB2, PLP1, SLC30A10, POLD4, ATP5PO, IL6ST, SRC, CREM, DTNA, CD44, RAD50, APOE, HAVCR1, ODR4, CALCRL, PLXNA1, CCND2, ZNF586, RNASEH2A, AASS, DNAAF2, SLC29A1,
IGHM, LAP3, C5, DYSF, TM4SF1, ACTB, LOC220594, ASCL3, DPT, PLS3, CCDC59, GPAA1, UTP14A, CEP104, DTL, OLFML2B, RFX1, PODXL, AGER, GTF2E2, ALG12, FOSL1, SPINK2, DENR, C11orf71,
PTPRF, GABBR2, FOXC2, AKAP13, CORO1A, CCR9, PRCP, P4HA2

Down-regulated or lower (44):
- DNAJC4 (DnaJ heat shock protein family (Hsp40) member C4)
- TMEM230 (transmembrane protein 230)
- GPC4 (glypican 4)
- CUL9 (cullin 9)
- ABHD6 (abhydrolase domain containing 6, acylglycerol lipase)
- DCP1A (decapping mRNA 1A)
- ENPP1 (ectonucleotide pyrophosphatase/phosphodiesterase 1)
- SH3BP5 (SH3 domain binding protein 5)
- ASMT (acetylserotonin O-methyltransferase)
- CNOT4 (CCR4-NOT transcription complex subunit 4)
- CLCN7 (Cl-/H+ antiporter 7)
- ATP6V1C1 (ATPase H+ transporting V1 subunit C1)
- CDC14B (cell division cycle 14B)
- TAPBPL (TAP binding protein like)
- NRF1 (nuclear respiratory factor 1)
- ATXN1 (ataxin 1)
- APMAP (adipocyte plasma membrane associated protein)
- PWP1 (PWP1 homolog, endonuclein)
- DIPK2B (divergent protein kinase domain 2B)
- ALPG (alkaline phosphatase, germ cell)
- HLA-DRA (major histocompatibility complex, class II, DR alpha)
- ASB4 (ankyrin repeat and SOCS box containing 4)
- ADCY9 (adenylate cyclase 9)
- CDK16 (cyclin dependent kinase 16)
- CD55 (CD55 molecule (Cromer blood group))
- CFAP68 (cilia and flagella associated protein 68)
- VIPAS39 (VPS33B interacting protein, apical-basolateral polarity regulator, spe-39 homolog)
- GAPVD1 (GTPase activating protein and VPS9 domains 1)
- ENDOU (endonuclease, poly(U) specific)
- TMEM161A (transmembrane protein 161A)
- DDX5 (DEAD-box helicase 5)
- MTERF3 (mitochondrial transcription termination factor 3)
- ARHGAP28 (Rho GTPase activating protein 28)
- PNOC (prepronociceptin)
- CAPG (capping actin protein, gelsolin like)
- AQP1 (aquaporin 1 (Colton blood group))
- CD63 (CD63 molecule)
- APEH (acylaminoacyl-peptide hydrolase)
- HADHA (hydroxyacyl-CoA dehydrogenase trifunctional multienzyme complex subunit alpha)
- ATXN7L1 (ataxin 7 like 1)
- EPAS1 (endothelial PAS domain protein 1)
- GMDS (GDP-mannose 4,6-dehydratase)
- ABHD2 (abhydrolase domain containing 2, acylglycerol lipase)
- MAP4K5 (mitogen-activated protein kinase kinase kinase kinase 5)
